Organism: Mus musculus
Source: Enrichr library RNAseq Automatic GEO Signatures Mouse
Set type: genes differentially expressed between conditions of a GEO RNA-seq study

Up-regulated or higher (250):
Tlr3, Traf1, Nmi, Trex1, Tnip3, Tnfsf10, Parp9, Samhd1, Oas3, Lcp2, Gch1, Nlrp3, Mmp13, Herc6, Rsad2, Phf11d, Slamf7, Tor3a, Rapgef2, Il1rn, Slfn8, Slc15a3, Gbp5, Casp1, Cd14,
Gbp3, Exoc3l4, Ppfibp2, Trim30c, Bst2, Irf7, Clec2d, Ppm1k, Rtp4, Setdb2, Usp18, Fpr1, Il15ra, Ifit3b, Ttc39c, Il1b, Cxcl1, Ccl5, Zup1, AIM1, Ifit3, Hck, Irf1, Gm5431, Cxcl11,
Srgn, Sqstm1, Lilrb4a, Tagap, Sp140, Il6, Slfn2, Fpr2, Gbp2, Pik3ap1, Tnf, Cd38, Gbp7, Junb, Nampt, Plek, H2-T24, Tfec, Icam1, Saa3, Clec5a, Stat2, Dusp2, Oas1g, Ifi211,
Ehd1, Plaur, H2-T23, Ccl9, Sp110, Ctsc, Oas1a, Ms4a6c, Src, Il27, Gk, Psmb10, Myd88, Lgals9, Ptprc, Mndal, Prdx5, Gm43802, Socs3, B3gnt2, Rnf114, Ifi203, Iigp1, Ccl7, Slc2a1,
Ifi35, Oasl1, Bcl2a1d, Ifitm3, Rab11fip1, Tnfaip3, Isg20, Arel1, Mx1, Ptges, Gbp4, Fndc3a, Clec4e, Sp100, Gm12250, Cflar, Il15, Ifi205, Rigi, AI607873, Ccrl2, Nod2, H2-T22, Ch25h, Peli1,
Zbp1, Ms4a6d, Ifit2, Irak3, Jak2, Acod1, Stat1, Cd69, Igtp, Cd40, Pde4b, Ifih1, Pnp, Acp5, Epsti1, Gbp10, Dtx3l, Trafd1, Ikbke, Ifi47, Pcgf5, Trim25, Rassf4, Malt1, Hcar2,
Nlrc5, Uba7, Calcrl, Gvin-ps4, Casp4, Cers6, Zc3h12c, Cxcl10, Sod2, Pnpt1, Dcp2, Serpina3g, Iigp1c, Slc4a7, Cfb, Gbp9, Nfkbiz, Katna1, Rasgef1b, Rnf19b, Xaf1, Gvin5, Stx11, Trim30a, Tgtp2,
Gpr31b, Cemip2, Tap1, Abcc1, Rnf213, Mitd1, Gvin4, Ddx60, Sap30, Gadd45b, Slfn5, Il1a, Mx2, Isg15, Ms4a4c, Cd274, Ccl4, Psme2, Helz2, Slc7a2, Trim21, Tnfaip2, Ifit1, BC094916, Ifnb1,
Enpp4, Serpina3f, Slc31a2, Samd9l, Icosl, Parp14, Plk2, Sdc4, Procr, Lacc1, Tnfsf15, Ifi202b, Irgm2, Gbp6, Bcl2a1a, Cxcl3, Inpp5b, Glrx, Cmpk2, Map3k8, Gvin-ps2, Ccl3, Znfx1, Cxcl2, Parp12,
Ripk2, C3, Gm43302, Prdx1, Ca13, Phf11b, Oasl2, Gvin2, Nt5c3, Kpna3, Irgm1, Ccl2, Ifi204, Nos2, Rbm43, Trim30d, Ifi209, Spryd7, Rel, Slc7a11, Gbp2b, Oas2, Acp3, Bid, Mcoln2

Down-regulated or lower (250):
Wdr31, Lfng, Prn, GM10801, GM11168, Sgsh, Cxcr4, Hpgd, Galc, AF529169, Inpp5d, Cnr2, Serpina10, Dmxl2, Gpr157, Il16, Pld4, Gm2673, Osbpl9, Mical1, GM10722, Dkk2, Mnt, Tpra1, Bnip3l,
Myo1f, Rxra, Haus8, Snx29, Gm14226, B3gnt8, Pnpla7, Socs6, Rgs2, Cirsr, Gcnt1, Bin2, Gm45038, Snx30, Mr1, Rgs10, Kcnk13, Ndnf, Ago4, Pde3b, Lpar6, Ica1, Tmem154, Lama3, Nt5e,
Cd300a, Amd-ps3, N4bp2l1, Apobec1, Ulk2, Il7r, Slc37a2, Sprr2a2, Arhgap18, Epb41, Zfp810, Cnpy3, Asb10, Arhgef6, Rtcb, Msrb2, Polr3g, Paox, Pygl, Gpr65, Lat2, Vsir, Tlr13, Gm19680, Msrb1,
Cracr2b, Zfp709, Rasa3, Arl11, Kif13b, Mindy2, Ptgs1, Tmlhe, Hebp1, Tpcn2, Gpr146, Dusp3, Crebrf, Rasgrp3, Eya4, Ssh2, Colec12, Daglb, Il6ra, Ppp1r12b, Mef2c, Zfp488, Aph1c, Mknk2, Mospd1,
Kmt5c, Rnf150, Ing4, Fcgr3, Oxct1, Wwp1, Rab7b, Zdhhc14, Nbr1, Zranb3, Cd28, Vgll4, Pald1, Pdxk, Erp29, Gm9797, Arhgap19, Otulinl, Rcbtb2, AC182748.3, Itgb5, Zfp472, S1pr1, Manba, Lonrf3,
Flvcr1, Htr2b, Klhl24, Ypel3, Stra6l, Chst10, Gm37515, Rab3il1, Sesn1, Nrros, Tbc1d16, Fmn1, Rttn, Slco2b1, Tnfrsf26, Btbd35f11, Tifab, Pla2g15, Itga6, Hgf, AI467606, Hyal1, GM10720, Osbpl2, Selenbp1,
Camk1, Tbl1xr1, Mafb, Tmem37, Cebpa, Lta4h, Rassf5, Gnpda1, Sash3, Fbxw4, Ddi2, Tmem86a, Zfand2a, Gng2, Dnase2a, Arhgap45, E030030I06Rik, Plekho1, Cdo1, Nceh1, Hacd4, Fbxo32, Klc4, Prlr, Arhgap24,
St6gal1, Cerk, Dock8, Tsc22d3, Eepd1, GM21738, Zbtb4, Atp6v0d2, Mical2, Lhfpl2, Dapk1, Cebpg, Abcd2, Arl4c, Dnajb14, Kctd12b, Echs1, Cd300lb, Susd3, Arhgap39, Ssbp2, Adamts10, Rassf2, Engase, Fbxl20,
Cd84, Arhgap25, Gm11960, GM10715, Tgfbr1, Pdpr, Abi3, Dhrs3, Snx5, Fli1, Glul, Gm43960, Ntpcr, Lyl1, Hfe, Narf, GM10717, Pcmtd2, Vps13c, Rassf3, Mfsd6, GM10719, Slc17a5, Nfam1, Pnpo,
Gm37240, Tnfaip8l2, Gpr183, Casp9, Plin3, Bmf, Coq10a, C130050O18Rik, Ccny, Fgd4, Gm42927, Gm19253, Rapgef5, Gm14288, Jph2, Gm29397, Soat1, Klhl6, Traf3ip3, Mbnl1, Gm42857, GM21962, Stard9, Sec22c, Mrgpre

Gene set: Facilitates Quantitative Primary Microglia GSE75706 1
Study: GSE75706
